Compound: chloropyramine
Species: Homo sapiens
Database: DSigDB
Evidence: expression signature from Connectivity Map microarrays

Down in PC3 cells (3):
- F2RL1 (F2R like trypsin receptor 1)
- IGF2BP3 (insulin like growth factor 2 mRNA binding protein 3)
- CYP1B1 (cytochrome P450 family 1 subfamily B member 1)

Up in PC3 cells (34):
- ADRB2 (adrenoceptor beta 2)
- AKIP1 (A-kinase interacting protein 1)
- AMOTL2 (angiomotin like 2)
- BIRC3 (baculoviral IAP repeat containing 3)
- C1orf116 (chromosome 1 open reading frame 116)
- CCN1 (cellular communication network factor 1)
- CXCL1 (C-X-C motif chemokine ligand 1)
- CXCL2 (C-X-C motif chemokine ligand 2)
- CXCL6 (C-X-C motif chemokine ligand 6)
- CXCL8 (C-X-C motif chemokine ligand 8)
- DENND3 (DENN domain containing 3)
- DUSP5 (dual specificity phosphatase 5)
- GADD45B (growth arrest and DNA damage inducible beta)
- GPRC5B (G protein-coupled receptor class C group 5 member B)
- HERPUD1 (homocysteine inducible ER protein with ubiquitin like domain 1)
- HSPA5 (heat shock protein family A (Hsp70) member 5)
- ICAM1 (intercellular adhesion molecule 1)
- INAVA (innate immunity activator)
- INHBA (inhibin subunit beta A)
- KRT7 (keratin 7)
- LIF (LIF interleukin 6 family cytokine)
- NFKB2 (nuclear factor kappa B subunit 2)
- NFKBIA (NFKB inhibitor alpha)
- NFKBIE (NFKB inhibitor epsilon)
- NUAK2 (NUAK family kinase 2)
- PLAU (plasminogen activator, urokinase)
- PTGS2 (prostaglandin-endoperoxide synthase 2)
- PTX3 (pentraxin 3)
- SAMD4A (sterile alpha motif domain containing 4A)
- SERPINE1 (serpin family E member 1)
- SNAPC1 (small nuclear RNA activating complex polypeptide 1)
- TGFB2 (transforming growth factor beta 2)
- TNFAIP3 (TNF alpha induced protein 3)
- TNIP1 (TNFAIP3 interacting protein 1)
